# SOX21

Organism: Homo sapiens
Source: Harmonizome dataset CM4AI KOLF21J CRISPRi Gene Perturbation Atlas
Set type: gene perturbation
Association: gene-gene perturbation associations by differential expression of gene A following perturbation of gene B
Measurement: gene expression by RNA-seq

SRY (sex determining region Y)-box 21. SRY-related HMG-box (SOX) genes encode a family of DNA-binding proteins containing a 79-amino acid HMG (high mobility group) domain that shares at least 50% sequence identity with the DNA-binding HMG box of the SRY protein (MIM 480000). SOX proteins are divided into 6 subgroups based on sequence similarity within and outside of the HMG domain. For additional background information on SOX genes, see SOX1 (MIM 602148).[supplied by OMIM, Apr 2004] (NCBI Entrez Gene Database, 11166)

Increased expression (252):
HLX, SOX14, SOX18, PGBDF, CNTNAP4, TM4SF20, AMTN, SKOR2, OR2J3, KCNJ5, DSG4, HES7, OR1A1, MGAM2, HRH1, AIP, CD5, LURAP1L, ARHGEF40, NR1H4, IGFL2, OR8A1, RSPH6A, CD163, TBR1,
C6orf58, ADH1B, CRYGA, FAM216B, IL2RA, CAPS, PTGS1, PTGS2, CLEC14A, C2orf78, TPPP, PRR29, OR7A17, KCNE4, GPHB5, GRIA2, SHCBP1L, GPR20, ADAMTSL5, ABCG5, BSX, TDRD9, MS4A15, LRRC10B, TMEM217,
KIAA1755, ACKR5, HBG2, SPI1, OR2T8, SPRR2A, FOXN4, OR6F1, TMPRSS6, NEURL3, ADRB1, MYEOV, TAS2R60, H2BC1, SQOR, TEKTL1, ZC3H11C, LY6S, TEX53, PCARE, CCDC187, DIPK2B, HTD2, ALPG, STYXL2,
DYNLRB2, F5, PRDM7, VSX2, PCDHB11, PTPRQ, NKX2-6, CAPN14, RAB41, OR2A5, CPNE6, FPR3, TBX22, OR8D4, CBLN3, CACNA1S, LRRC72, PABPC1L2A, PTH, BARX2, TCF23, C6orf118, TBX3, SLC9A3, RNF113B,
OVOL3, HBA2, GCOM1, IL19, ITGBL1, ZNF366, TEKT5, KISS1, KRT15, CYBB, GRIN3A, ZMYND15, ZMYND10, TNFSF8, CALML5, IGF2, RGSL1, CARD9, UTS2B, ISL1, FNDC8, MYF6, CYSLTR1, SPATA31A1, AQP8,
CYP2A6, C2orf66, SYNE3, TDRD10, SPATA4, CPA5, TLR10, CLDN34, C2CD4B, LMOD2, LCT, P2RY13, RGS13, TECRL, ZC3H12D, CTAGE9, PLA2G1B, RP1, TM4SF19, CNR2, ETV3L, C5orf46, DKK1, PITX2, CD34,
CLEC18B, PLA2G5, AMIGO3, OR51A4, SMPD1, POU4F1, LY6G6D, GPRC5D, PRSS33, NT5C1B, SLC7A8, GLT6D1, TRPM5, ANKRD2, UBXN10, NCR3, TMPRSS15, CLEC1A, IFITM10, BPIFC, TTC36, CLEC4A, POU3F2, SMNDC1, CHRNB2,
NCBP2AS2, NR4A3, MTCP1, HMCN2, RBM4B, SEC14L4, C9orf153, AGTR1, TPM4, AKAP1, HERC6, ZNF35, CASP3, AFF2, LPXN, TTC9C, KIF6, THOC1, DPPA4, SYTL2, ZBBX, CMC4, IARS1, SLC26A2, VMP1,
HSPA1L, IRGM, COMMD5, GPR161, SPATS2, OXSR1, SMAD4, DPH6, SLC25A34, COL6A5, EMC1, VPS13C, ACIN1, MEIS3, GAN, MAP7D2, GALNS, C8orf34, NEMP2, CA1, HNMT, AOX1, SATL1, GPRC5C, ENSA,
LIMD1, NOL8, MRPL43, VWA3A, KLC2, RNF40, PATL1, RAB22A, NPHP4, R3HDM2, SLC1A4, SLC43A2, CRMP1, PRPF4, LTBP2, SPEF1, NXPH4, MID1, SERPINE3, CAPN9, TMEM11, TXNDC9, INTS5, ARF4, LIPI,
ADAMTS1, DIS3L

Decreased expression (115):
- UBE2S (ubiquitin conjugating enzyme E2 S)
- ECT2 (epithelial cell transforming 2)
- TRPM1 (transient receptor potential cation channel subfamily M member 1)
- TRPM8 (transient receptor potential cation channel subfamily M member 8)
- TMEM86B (transmembrane protein 86B)
- MT1M (metallothionein 1M)
- CD96 (CD96 molecule)
- GJA9 (gap junction protein alpha 9)
- C4orf51 (chromosome 4 open reading frame 51)
- OR2AG2 (olfactory receptor family 2 subfamily AG member 2)
- LEF1 (lymphoid enhancer binding factor 1)
- ADGRE3 (adhesion G protein-coupled receptor E3)
- SPINK1 (serine peptidase inhibitor Kazal type 1)
- GYPB (glycophorin B (MNS blood group))
- ETV7 (ETS variant transcription factor 7)
- ADH1A (alcohol dehydrogenase 1A (class I), alpha polypeptide)
- CSTL1 (cystatin like 1)
- SPDEF (SAM pointed domain containing ETS transcription factor)
- NRSN1 (neurensin 1)
- RUNDC3B (RUN domain containing 3B)
- BTLA (B and T lymphocyte associated)
- TNNI1 (troponin I1, slow skeletal type)
- TMC3 (transmembrane channel like 3)
- BRDT (bromodomain testis associated)
- LGSN (lengsin, lens protein with glutamine synthetase domain)
- PROC (protein C, inactivator of coagulation factors Va and VIIIa)
- MAP6 (microtubule associated protein 6)
- VSTM1 (V-set and transmembrane domain containing 1)
- LMNTD1 (lamin tail domain containing 1)
- AGAP2 (ArfGAP with GTPase domain, ankyrin repeat and PH domain 2)
- KLB (klotho beta)
- CXCL13 (C-X-C motif chemokine ligand 13)
- H3-5 (H3.5 histone)
- IGIP (IgA inducing protein)
- NIBAN3 (niban apoptosis regulator 3)
- SMIM41 (small integral membrane protein 41)
- MLANA (melan-A)
- LOC124902436 (talanin)
- THTPA (thiamine triphosphatase)
- LRRIQ3 (leucine rich repeats and IQ motif containing 3)
- TUBA4B (tubulin alpha 4b)
- AKNAD1 (AKNA domain containing 1)
- AFAP1L1 (actin filament associated protein 1 like 1)
- TSPAN10 (tetraspanin 10)
- RBP2 (retinol binding protein 2)
- NDUFS1 (NADH:ubiquinone oxidoreductase core subunit S1)
- FUT2 (fucosyltransferase 2 (H blood group))
- CRIM1 (cysteine rich transmembrane BMP regulator 1)
- CSNK2A2 (casein kinase 2 alpha 2)
- KRT10 (keratin 10)
- ZFP62 (ZFP62 zinc finger protein)
- TALDO1 (transaldolase 1)
- FSTL5 (follistatin like 5)
- HDAC9 (histone deacetylase 9)
- KLC3 (kinesin light chain 3)
- HSPA12B (heat shock protein family A (Hsp70) member 12B)
- SAMD14 (sterile alpha motif domain containing 14)
- CSGALNACT1 (chondroitin sulfate N-acetylgalactosaminyltransferase 1)
- ZBTB45 (zinc finger and BTB domain containing 45)
- RDH16 (retinol dehydrogenase 16)
- ZCCHC18 (zinc finger CCHC-type containing 18)
- IL17C (interleukin 17C)
- SLC25A40 (solute carrier family 25 member 40)
- RCN2 (reticulocalbin 2)
- TM4SF18 (transmembrane 4 L six family member 18)
- PROKR1 (prokineticin receptor 1)
- PLAC8 (placenta associated 8)
- ZNF506 (zinc finger protein 506)
- AK4 (adenylate kinase 4)
- FAM167B (family with sequence similarity 167 member B)
- IDUA (alpha-L-iduronidase)
- CLUH (CLUH binding protein of NUMT mRNA)
- BCL6B (BCL6B transcription repressor)
- DOCK10 (dedicator of cytokinesis 10)
- AKT2 (AKT serine/threonine kinase 2)
- GPR87 (G protein-coupled receptor 87)
- CARMIL2 (capping protein regulator and myosin 1 linker 2)
- ALDOA (aldolase, fructose-bisphosphate A)
- ARID5B (AT-rich interaction domain 5B)
- GOLT1B (golgi transport 1B)
- KPNA2 (karyopherin subunit alpha 2)
- DCP1A (decapping mRNA 1A)
- EFNA3 (ephrin A3)
- CFL2 (cofilin 2)
- ATP5F1A (ATP synthase F1 subunit alpha)
- SELENBP1 (selenium binding protein 1)
- SACK1A (scaffolding CK1 anchoring protein A)
- KISS1R (KISS1 receptor)
- GEMIN2 (gem nuclear organelle associated protein 2)
- JOSD1 (Josephin domain containing 1)
- H2AC25 (H2A clustered histone 25)
- POMT2 (protein O-mannosyltransferase 2)
- CYP3A5 (cytochrome P450 family 3 subfamily A member 5)
- RASL12 (RAS like family 12)
- RASA1 (RAS p21 protein activator 1)
- TARDBP (TAR DNA binding protein)
- ZNF721 (zinc finger protein 721)
- SACS (sacsin molecular chaperone)
- NOXRED1 (NADP dependent oxidoreductase domain containing 1)
- SOX7 (SRY-box transcription factor 7)
- H2BC4 (H2B clustered histone 4)
- KCND1 (potassium voltage-gated channel subfamily D member 1)
- MAD2L1 (mitotic arrest deficient 2 like 1)
- PTCH1 (patched 1)
- IPO5 (importin 5)
- CEACAM1 (CEA cell adhesion molecule 1)
- HAUS6 (HAUS augmin like complex subunit 6)
- RBM33 (RNA binding motif protein 33)
- CALHM2 (calcium homeostasis modulator family member 2)
- NDUFAF5 (NADH:ubiquinone oxidoreductase complex assembly factor 5)
- DGKE (diacylglycerol kinase epsilon)
- PCDH11X (protocadherin 11 X-linked)
- CLK3 (CDC like kinase 3)
- EPHA7 (EPH receptor A7)
- DIMT1 (DIM1 rRNA methyltransferase and ribosome maturation factor)
